# GSE166315_5_v_4_docetaxel_mouse

Organism: Mus musculus (genes given as human orthologs)
Source: Harmonizome dataset RummaGEO Drug Perturbation Signatures
Set type: drug perturbation
Association: gene-drug perturbation associations by differential expression of gene following drug perturbation
Measurement: gene expression by RNA-seq

human integrin î²3 rescued kockout pymt bo1 cells treated dmso rep [b3ko hb3 strain background c57bl/6 murine breast cancer (luminal b like) {beta}3 knockout retroviral rescue functional (hî²3) 24hr vs empty vector rescued integrin î²3 kockout pymt bo1 cells treated dtx rep [b3ko strain background c57bl/6 murine breast cancer (luminal b like) {beta}3 knockout retroviral rescue (pmx) 10nm docetaxel 24hr (RummaGEO, )

Increased expression (1271):
AAMDC, ABCA1, ABCA2, ABCD1, ABCD2, ABHD2, ABHD3, ABHD4, ABHD5, ABTB1, ACAD10, ACADSB, ACAP2, ACE, ACOX3, ACP2, ACSL4, ACSS2, ACTR3B, ACVR1B, ACY3, ADAMTS14, ADAMTS4, ADAMTS7, ADARB1,
ADCY6, ADD2, ADGRA1, ADGRG1, ADGRL1, ADGRL2, ADGRL3, ADH7, ADRA1B, ADSS1, AEBP1, AFF2, AGBL5, AGRN, AGT, AGTRAP, AIFM2, AIG1, AK1, AKT3, ALCAM, ALDH1A3, ALDH1L1, ALDH3A1, ALDH3B1,
ALDOC, AMOTL1, ANGPT2, ANGPTL2, ANKH, ANKS1B, ANO1, ANO3, ANO6, ANTXR1, AOPEP, AOX1, AP1S2, AP3M2, AP3S1, AP4M1, APAF1, APBB1, APLP2, APOBEC1, APOBR, APOLD1, APPL2, AQP1, AQP3,
ARAP2, ARHGAP18, ARHGAP26, ARHGAP27, ARHGAP28, ARHGAP42, ARHGAP44, ARHGAP6, ARHGEF25, ARHGEF3, ARID5A, ARNT2, ARRDC2, ARRDC3, ASAP3, ASB7, ASPA, ASS1, ATE1, ATG9B, ATL1, ATOH8, ATOSA, ATP13A2, ATP13A4,
ATP1A1, ATP2B1, ATP6AP2, ATRAID, AZIN2, B3GLCT, B3GNT8, B4GALNT1, B4GALNT4, B4GALT1, B4GALT5, BACE1, BACE2, BAMBI, BCAS3, BCKDHA, BCL2L11, BCL6B, BGN, BHLHE41, BMF, BMP1, BMP2, BPHL, BRIP1,
BTBD2, BTC, BTD, BTG2, C14orf93, C16orf54, C1QTNF1, C1QTNF12, C3orf70, CACNB3, CADM1, CADM4, CALCOCO1, CALCRL, CALU, CAMK1, CAMK2B, CAMK2N1, CAPN5, CASD1, CASK, CASP3, CBLB, CCDC136, CCDC149,
CCDC157, CCDC28A, CCDC68, CCDC85C, CCDC88C, CCN3, CCN5, CCNG2, CCNI, CCPG1, CCSER2, CD109, CD1D, CD200, CD248, CD276, CD300LB, CD33, CD38, CD44, CD80, CD81, CD9, CD99L2, CDC14A,
CDC42BPG, CDH13, CDH19, CDK19, CDKN1B, CELF5, CEMIP, CEP164, CEP72, CEP97, CERCAM, CERK, CHD3, CHD6, CHDH, CHPF2, CHPT1, CHRM3, CHRNB2, CHST1, CHST15, CHST2, CHST3, CILK1, CISH,
CKB, CLSTN1, CLU, CMPK2, CMTM3, CNKSR3, CNP, CNPPD1, COL11A2, COL16A1, COL18A1, COL4A5, COL4A6, COL5A1, COL6A1, COL6A2, COL6A3, COPA, COPG2, CORO2A, COTL1, COXFA4L3, CP, CPD, CPE,
CPLX2, CPNE3, CPPED1, CPQ, CPT1A, CPZ, CREB3L2, CREBL2, CREBRF, CROT, CSAD, CSGALNACT1, CSPG4, CTDSP2, CTNNB1, CTNS, CTPS2, CTSB, CTSD, CTSH, CTSL, CTSO, CTXN1, CUL7, CX3CL1,
CXCR4, CXCR6, CXXC4, CXXC5, CYB561, CYP2U1, CYP4V2, DAB2IP, DAPK1, DBN1, DBP, DCAF6, DCAF8, DDIT4, DDR1, DECR2, DENND2A, DENND3, DENND4C, DENND6A, DGKA, DGKD, DGKI, DHX40, DHX57,
DHX58, DIO2, DIP2C, DIPK1B, DLG3, DLG4, DLGAP2, DMPK, DMRTA1, DMTF1, DMTN, DNAAF9, DNAH2, DNAI2, DNAJC28, DNM1, DNM3, DNMT3A, DOCK1, DOCK10, DOP1B, DPY19L1, DPY19L3, DPYD, DSTYK,
DTX3L, DUSP1, DUSP2, DUSP4, DUSP6, DYNC2LI1, DYRK1B, DYRK3, DYSF, DZIP1, ECE1, ECHS1, EDA2R, EDEM1, EDIL3, EEIG1, EEIG2, EFHD1, EFNA4, EGLN3, EGR1, EGR2, EGR3, EIF2AK2, EIF2AK3,
EIF4E3, ELMO1, EMILIN1, EML1, EML2, EMP2, ENOX1, ENTREP1, EPB41L1, EPB41L4B, EPHB4, EPHB6, EPHX1, EPN2, ERAP1, ERBB3, ERBIN, ERMP1, ESPN, ESYT3, ETV1, ETV5, EVPL, EXOC3L2, EXOC4,
EZH1, F13A1, F8, FAABTP, FAAH, FAM110C, FAM114A1, FAM117A, FAM120C, FAM13A, FAM168A, FAM171A2, FAM20C, FAM234A, FBXL19, FBXL20, FBXO10, FBXO31, FBXO32, FBXW4, FCGRT, FCHSD1, FER1L6, FETUB, FGD4,
FGF2, FGFR1, FGFRL1, FKBP14, FKBP7, FLRT3, FLT1, FMNL3, FN1, FN3KRP, FNBP1L, FNDC10, FNDC3A, FOXC2, FOXL1, FOXN3, FOXO4, FOXRED2, FRAT1, FRK, FRMD4A, FUCA1, FUCA2, FUT7, FUT8,
FZD1, FZD3, FZD7, GAA, GAB1, GABARAPL1, GADD45A, GALNT10, GALNT11, GALNT15, GALNT18, GAS7, GATA3, GCNT1, GCNT4, GDPD2, GDPD5, GFRA1, GGA2, GGCX, GGT7, GLA, GLB1L, GLG1, GLIS3,
GLP1R, GLT8D1, GM2A, GMNN, GNAZ, GNB5, GNG11, GNPDA1, GNPDA2, GOLPH3L, GORAB, GPA33, GPC1, GPNMB, GPR146, GPR149, GPRC5B, GPRIN3, GRAMD1A, GRAMD1B, GREB1, GREM1, GRIK2, GRN, GRPR,
GSAP, GTF2IRD2, GTPBP2, HACL2, HAGHL, HAO1, HAP1, HAPLN3, HAPLN4, HBP1, HDAC6, HDAC9, HECA, HEG1, HELZ2, HERC3, HERC6, HES6, HEXB, HEXIM1, HEXIM2, HHAT, HHIP, HHIPL1, HIC1,
HID1, HIP1, HIVEP2, HK1, HMCN2, HOMEZ, HP1BP3, HR, HS3ST5, HS6ST1, HSD17B11, HSD3B7, HSPA2, HSPB8, HTR1B, HTRA3, HYAL1, ID2, ID4, IDH1, IDUA, IER5, IFI27L2, IFIH1, IFNAR1,
IFT122, IFT172, IFT46, IFT56, IFT80, IGF2R, IGFBP4, IGLON5, IGSF8, IKBIP, IKBKE, IL17RB, IL17RD, IL1R1, IL1RN, IL33, INAVA, ING4, INHBB, INKA2, INPP5D, INPP5E, INPP5F, INPP5K, INSR,
INSYN1, INTS4, IP6K2, IQGAP1, IRF2BP2, IRF7, IRF8, IRF9, IRGQ, IRX1, IRX2, ISG15, ITFG1, ITGA1, ITGA2B, ITGA6, ITGA8, ITGB2, ITGB4, ITGB5, ITGB8, ITGBL1, ITM2B, ITM2C, ITPR3,
ITPRID1, JAG1, JAK3, JUP, KALRN, KANSL1L, KAT6B, KAZALD1, KBTBD7, KCNH2, KCNH5, KCNJ12, KCNN4, KCTD1, KCTD12, KCTD15, KCTD2, KDM4A, KDM5A, KDM5B, KDM7A, KDSR, KHDRBS2, KHNYN, KIAA0040,
KIF13B, KIF26B, KIF3C, KIF7, KITLG, KLC3, KLC4, KLF9, KLHL13, KLHL24, KLHL28, KLHL5, KLHL7, KLHL9, KMT5B, KRT13, KRT15, KSR1, L3MBTL3, LAD1, LAMA5, LAMC1, LAMP2, LEPROT, LETM2,
LGALS3BP, LGALS7, LGR6, LHFPL2, LHX6, LIPA, LIPG, LIX1L, LMO4, LOXL3, LPAR2, LPIN1, LRPAP1, LRRC75B, LRRK2, LSP1, LTBP3, LTBP4, LURAP1L, LVRN, LYSMD3, LYSMD4, LZTR1, LZTS2, MAF,
MAFA, MAGED1, MAGED2, MAML3, MAMSTR, MAN1A1, MAN1C1, MAN2A2, MANBA, MANEA, MAP1A, MAP1LC3A, MAP1LC3B, MAP2K6, MAP3K5, MAPK8IP1, MARCHF10, MARCHF4, MARCKS, MARCKSL1, MASP1, MATN2, MBOAT2, MBTPS1, MC3R,
MCTP2, MEF2A, MEF2C, MEGF10, MEGF6, MEGF8, MEIS1, MEIS3, MESD, METTL27, MEX3A, MEX3B, MFGE8, MFSD12, MFSD6, MGAT3, MGAT5, MGP, MGST1, MIB2, MIMS2, MINDY2, MINDY4, MITF, MKRN1,
MLEC, MLLT3, MMP11, MMP14, MMP19, MMP28, MOB3B, MOSPD1, MOV10, MPP1, MPPE1, MPZL1, MRAS, MRC2, MSI2, MTAP, MTCH1, MTURN, MTUS1, MX1, MXD1, MXD4, MXRA8, MYCBP2, MYCN,
MYH1, MYLIP, MYO1B, MYO1E, MYO5B, MYO5C, N4BP2L1, NAB2, NACC2, NAGA, NAGLU, NARF, NATD1, NBL1, NBR1, NCEH1, NCK2, NCKAP1L, NDFIP1, NDRG4, NEDD9, NEFL, NEK8, NEO1, NET1,
NEURL1B, NFE2L1, NFE2L2, NGEF, NGFR, NHERF2, NIBAN1, NIPAL3, NIPSNAP2, NLRP10, NMNAT2, NOTCH1, NOTCH3, NOTUM, NPAS3, NPR3, NPTX1, NPTXR, NR1D2, NR2F1, NR4A2, NREP, NRIP1, NRN1, NSMF,
NT5DC2, NT5E, NTN1, NUCB1, NUDT4, NWD1, NXPE3, NXPH3, NYAP1, OAS3, OAZ2, OGDHL, OLFM1, OMP, OPHN1, OS9, P2RX6, P2RX7, P3H1, P3H3, P3H4, PACC1, PACRG, PADI1, PADI2,
PADI4, PAK1IP1, PAPPA2, PAQR4, PAQR7, PAQR8, PARD3B, PARP10, PARP11, PARP12, PARP14, PARP9, PATE3, PBX1, PBXIP1, PCDH1, PCDH7, PCDH9, PCMTD1, PCMTD2, PCYOX1, PCYT1B, PDCD4, PDE1B, PDE3B,
PDE5A, PDGFRA, PDGFRB, PDK2, PDXK, PDZD4, PDZD7, PDZRN3, PECAM1, PELI3, PER3, PFKP, PGAP1, PGBDF, PGM2L1, PGPEP1, PHEX, PHOSPHO1, PI4K2B, PID1, PIEZO2, PIK3IP1, PIK3R1, PIK3R2, PIK3R3,
PINK1, PITPNC1, PIWIL4, PLA2G7, PLAG1, PLAT, PLCB1, PLCD3, PLCE1, PLCG2, PLCH2, PLD3, PLEKHA1, PLEKHA5, PLEKHG5, PLEKHM3, PLEKHN1, PLET1, PLIN3, PLOD1, PLPP3, PLPPR2, PLS3, PLSCR4, PLXDC1,
PLXNA3, PLXNB1, PLXND1, PNPLA7, PNPLA8, PNRC1, PODXL, POU2AF1, POU3F2, POU6F1, PPARGC1A, PPL, PPP1R26, PPP1R9B, PPP6R2, PRDM16, PRICKLE2, PRKCB, PRKD3, PRKG2, PRMT2IP, PRNP, PROS1, PRR33, PRRX1,
PRSS12, PRSS37, PRXL2A, PRXL2C, PSAP, PSD3, PSEN2, PSMB8, PSMB9, PTCHD1, PTGER2, PTGS1, PTK7, PTMS, PTPDC1, PTPN13, PTPRM, PTPRS, PXYLP1, PYROXD2, QPCT, RAB11FIP4, RAB27B, RAB31, RAB36,
RAB3D, RAB43, RAB5B, RAB7B, RAI2, RALGDS, RAP1GAP, RASA1, RASA2, RASSF8, RB1, RBFOX2, RBL2, RBMS3, RBP1, RCBTB2, RDM1, RELL1, REPS2, RFX5, RGL1, RGMA, RGMB, RGS14, RGS2,
RHOJ, RHOQ, RHOV, RIGI, RILPL1, RIN2, RMND5A, RNASE4, RNF103, RNF122, RNF128, RNF130, RNF135, RNF144B, RNF145, RNF152, RNF157, RNF169, RNF182, RP2, RPS6KA1, RSAD2, RSF1, RTKN, RTP4,
S100B, S1PR2, SACK1F, SALL2, SAMD14, SAMD9L, SARDH, SASH1, SBK1, SBK3, SCAMP1, SCARA5, SCARB2, SCG2, SCML4, SCN1B, SCUBE3, SDC3, SDC4, SDCBP, SDHA, SEC14L2, SEC23A, SECISBP2L, SEMA3B,
SEMA3F, SEMA4C, SEMA5A, SEMA6A, SEMA6C, SEMA7A, SEPTIN1, SEPTIN6, SEPTIN9, SERINC1, SERINC2, SERINC3, SERINC5, SERPINE2, SERPINF1, SERPINI1, SESN3, SESTD1, SFT2D2, SGCB, SGSM1, SH2D5, SH3BGRL, SH3KBP1, SH3PXD2B,
SHC1, SHC2, SIAE, SIGLEC15, SIK1, SIPA1L2, SIX4, SLC12A6, SLC12A9, SLC14A1, SLC15A3, SLC16A10, SLC16A11, SLC17A5, SLC1A4, SLC20A1, SLC22A15, SLC22A23, SLC25A29, SLC25A36, SLC26A2, SLC27A1, SLC29A1, SLC2A8, SLC2A9,
SLC30A4, SLC35E3, SLC40A1, SLC43A2, SLC44A1, SLC4A11, SLC5A3, SLC67A1, SLC67A2, SLC6A6, SLC8B1, SLC9A2, SLC9D1, SLCO4A1, SLIT2, SMAD3, SMAD6, SMARCAL1, SMIM14, SMOC2, SMOX, SMPD1, SNN, SNRK, SNTB1,
SNTB2, SNX29, SORL1, SORT1, SOX2, SOX4, SOX5, SP100, SPP1, SPRED1, SPRY2, SPSB2, SPTY2D1, SQSTM1, SSBP2, SSC5D, SSPN, SSR1, ST3GAL1, ST3GAL3, ST3GAL5, ST6GAL1, ST6GALNAC4, ST8SIA1, ST8SIA4,
STAB1, STARD5, STARD9, STAT1, STAT2, STEAP3, STMN1, STOM, STYXL2, SULF2, SUMF2, SUN1, SUN2, SUSD6, SYDE2, SYNGR1, SYNJ2, SYNPO, SYT1, TAFA1, TAFA5, TANC1, TANC2, TAP1, TAP2,
TAPBP, TBC1D17, TBC1D8B, TCAF1, TCEA3, TCF7L2, TCIM, TCN2, TCP11L2, TCTN1, TCTN2, TEAD2, TECPR1, TEF, TENM3, TES, TET2, TFEB, TGFB1, TGFB3, TGFBI, TGFBR1, TGIF2, TGM2, TGM3,
TGM5, THBS2, THBS3, THRA, THSD4, TIA1, TIAM1, TIAM2, TIMP3, TLE2, TLE6, TLN2, TLR3, TLR4, TM7SF3, TM9SF2, TMC6, TMCO4, TMEM106B, TMEM117, TMEM132A, TMEM140, TMEM156, TMEM178B, TMEM179,
TMEM200A, TMEM260, TMEM43, TMEM53, TMEM59, TMEM63B, TMEM65, TMEM9, TMTC4, TMUB2, TMX3, TMX4, TNFRSF11B, TNFRSF1B, TNFRSF9, TNNT2, TNR, TOR3A, TOR4A, TOX3, TP53BP2, TP53INP1, TP53INP2, TRAFD1, TRIB2,
TRIM21, TRIM56, TRIM62, TRIM66, TRIM7, TRPM4, TRPS1, TSC22D1, TSLP, TSPAN14, TSPAN17, TSPAN2, TSPYL1, TTBK2, TTC3, TTC39A, TTC39B, TTC5, TTYH2, TTYH3, TUBA1A, TUBB4B, TUSC3, TWIST2, TWSG1,
TXNDC16, TXNIP, TYK2, UACA, UBA7, UBE2H, UBE2QL1, UBL3, UGGT1, ULK2, UNC5B, UNC80, USP11, USP18, USP22, USP35, VASN, VAV3, VCAM1, VDR, VEGFA, VGLL4, VMAC, VPS37D, VSIG10,
VSIR, VTCN1, VWA8, WDR13, WDR19, WDR45, WDR6, WFDC3, WFDC8, WHRN, WWTR1, XAF1, XDH, XKR5, XPC, YIPF4, YPEL1, YPEL2, YPEL3, YPEL5, ZAN, ZBTB7C, ZC4H2, ZCCHC24, ZCCHC4,
ZDHHC15, ZFAND2A, ZFAND5, ZFTA, ZFYVE1, ZKSCAN7, ZMYM3, ZNF219, ZNF260, ZNF316, ZNF354C, ZNF358, ZNF48, ZNF503, ZNF532, ZNF629, ZNF646, ZNF76, ZNF8, ZSCAN2, ZSWIM8

Decreased expression (1297):
PPP1R15B, MCM4, URB2, ATG4D, USP7, ALDH1L2, PHGDH, CDCA4, SATB2, EFEMP2, PPRC1, PIK3CB, HIGD1A, DUSP14, KPNA4, ARL14EP, NUP35, HSPA8, EIF1AD, PAWR, KARS1, GRK2, GCAT, RMP64, PSME3,
TCEA1, NOL4, HNRNPAB, FIGNL1, FBXL14, ADRA1D, ASF1B, POLR1B, EIF2S2, CLDN12, AZIN1, UNG, CIPC, SPON1, AJUBA, STXBP5, GRHL3, OXR1, CNN2, MYO19, DDX31, POP1, VARS1, IFRD2, MDC1,
CARD10, FPGS, RUVBL2, FLNA, RRM1, IMPDH1, JMJD6, RHOA, DHX37, PGAM1, GSPT1, FSAF1, SYT8, PDSS2, LBHD1, CELF2, OTUD1, PGP, PRDX3, HROB, USP1, PIGA, PABPC4, GCSH, TMA16,
SLC35A4, DDX54, JADE1, TXNRD1, TBC1D2, BTAF1, CLSPN, GART, PLEKHO2, WDR55, GGTA1, RARS1, NCLN, RPL12, RGS16, GNL3, CEP170, RPL4, NUP153, CXADR, MCM6, H2AX, AP2M1, PSMD7, POLQ,
ACTB, UBR7, NUP50, ALDH18A1, UTP20, RIF1, POLE, EIF4H, CLDN1, PRMT3, CCN4, KLHDC4, RBM28, PDCD6IP, PRELID1, DDX56, PUS1, NSD2, CD2AP, CDK6, DNAJC13, RCC1, XPO1, PDLIM1, NEK6,
ODC1, ABCE1, SLK, RRP9, PPP1R14B, TYMS, COQ4, SF3A2, MRPL11, FRMD6, SMTN, CXCL12, ETF1, PALS2, USP39, ACLY, ATIC, PIK3R5, NUP155, UCK2, USP36, ELAVL1, EHD4, PCLAF, CCN1,
CEP83, TMEM171, CLTB, PREP, VAPB, USP9X, PODNL1, LYAR, AHSA1, AMIGO2, BCAT1, ZZZ3, MRPS18B, CAD, ABCF1, EIF4ENIF1, KLF16, STIP1, POLR1F, RCL1, TNFAIP3, PARK7, CFL1, H1-4, FTSJ3,
SPIRE1, TOPBP1, TSPAN15, ACP1, TIPARP, RNPS1, CRIM1, EYA1, DBR1, PARVA, PPM1G, CCT2, YARS2, TIMELESS, TFIP11, MICAL2, THOP1, BYSL, MCM10, PRMT5, ZNF367, GOT1, TNPO1, ZDHHC3, ANKRD13A,
MTA1, RAD51, CFLAR, DDB1, STK10, INPP4B, POLR1G, BLNK, NUP214, TP53, MTHFD1L, IGF2BP2, TSC22D2, NOL6, WRNIP1, TIMCC, MAP6, RMDN3, RHOBTB3, TAF5L, NOC2L, ENO3, PCDH19, TOMM70, TNFAIP1,
SH3BP4, PHLDB2, SRF, EIF4G1, NDUFAF4, HMBS, PRKCI, LSG1, PTPN21, IDE, SGMS1, PLCXD2, NCKAP1, IRS2, NUP210, MYBBP1A, FOXA2, SET, SERBP1, NXF1, CCT7, DNAJC11, UMPS, AVPI1, CYB5B,
AP2A2, PGS1, ZNHIT6, FEZ2, SUV39H1, SLC35G1, FSCN1, SNRPB, ERLIN1, USP10, E2F7, GHRL, PGAM5, GTPBP4, RNF126, CNOT9, CACYBP, PUM3, CAPN2, VGLL3, UQCRC1, NOP2, SIPA1L1, RPL7L1, PSAT1,
AGPS, CHEK1, KLF2, SEPTIN11, MECR, EBNA1BP2, SOCS1, DDX18, EXOSC8, CCT4, MRPS15, PSMD2, SLC39A13, DTL, MBOAT1, MPI, CLCN5, NTN4, TMEM74, REXO4, BZW2, COL7A1, TMEM97, MTMR10, WDR5,
DLST, AHCY, CAMSAP1, RTEL1, MRPS10, CERS6, WARS1, BMPER, IFRD1, ZBTB37, VSTM5, IPO5, DDX3X, PCNX1, NUCLEOLIN, CCNA2, UBASH3B, MYADM, RPS2, CCT6A, SURF2, XPO6, SMARCA5, DNAJC21, ATF4,
PPP1CA, NOA1, ADAMTS1, KAT2A, PCGF5, VAC14, SLC25A48, LYSET, UBE2J2, TCERG1, GJB3, YY1, ZNF800, AMPD3, ATG2B, TRIM16, PIGK, MAP3K14, EIF3D, GATM, PLPP2, AHCYL1, RANBP3, CCT5, CCND3,
WNT5A, THBS1, RPA2, ISG20L2, TUT1, RNASEH2B, LARP1, FANCB, EXOSC1, GADD45GIP1, WNK1, LRRFIP1, RRAS2, DHRS13, ERC2, SMC6, EIF4A3, SLC9A1, ZPR1, SLC29A2, ZWINT, AK4, WSB2, RAB3IP, TRUB1,
EIF3B, GPS1, ZFPM2, PDSS1, RASSF5, NADK, GDNF, ROCK2, WDR1, AHCTF1, EPB41, MIF, EIF6, UTP18, RPA1, CSRNP1, PPP1R8, CHST7, ACOT7, CAVIN2, NUP54, MINDY1, NKRF, ESPL1, HIP1R,
SKP2, EIF2S3, DOHH, EIF3G, CTDP1, STEAP2, TTLL12, GLS, PWWP3B, OTUD4, H1-5, ARHGAP10, BASP1, DOCK5, NUP160, KCTD6, USP24, CYRIB, CHAF1B, E2F8, SACS, MDN1, FBL, MTREX, DPP9,
RASSF7, HSPD1, ERH, NOC4L, SMURF2, NPM3, FBXL2, DHCR24, VPS54, AFDN, NOP16, WDR46, PDXP, DHX33, FBXO5, POLR2E, RIOX2, GADD45B, HDGF, DNMT1, MBNL1, TENT4B, CFAP157, MSX2, CAV2,
THADA, MRGPRE, TNPO2, HAUS6, LAMC2, ACP3, KPNA3, WWC1, SRRT, RPS6KA4, HSPA9, MTBP, LRRC59, SLC52A2, CPOX, MRPL33, TIGIT, USP12, DESI1, PTPN22, SCRIB, BPNT1, RRN3, GEMIN6, ABCF2,
KRT80, DDX23, PLCL1, CHTF18, RAD51AP1, DUSP5, ENOPH1, ITGB1, MRPL12, RECQL4, MYOF, UTP4, MAK16, CDC25A, CDK2, CDSN, PABPC1, NRG1, EIF2B1, DNAJC2, C11orf68, NUS1, ITGA3, POLR1A, CAPRIN1,
MRE11, SEMA4F, MSMO1, IMPA1, GPR39, AMMECR1, H2AC19, EIF2S1, UGDH, SF1, RPL8, IVNS1ABP, ADSL, MARS2, CSF1, FAM120A, RUVBL1, SPARC, KPNA1, USP15, NIFK, MRTO4, FLRT2, CHAMP1, DPH5,
SLX4, EPG5, ENTR1, AIF1L, MCM3, MAP1B, LASP1, DHODH, SENP1, GREB1L, CNST, MRPL21, ZW10, TSR1, PXDC1, LOXL4, SERPINB2, VPS37B, FAM237B, HNRNPU, PLEC, AK2, LSS, PCNA, EIF2B3,
BIN1, DPYSL3, DUSP7, H3C13, ADK, UBL4A, PTPRK, GASK1B, DBF4, WDR18, XPO4, SRC, SRSF1, PKM, CCT8, NABP1, MFHAS1, NUAK2, MAPKAPK2, WDR3, ACOT9, LATS2, PAK3, SARS1, HSP90AA1,
NAT10, FMN1, PLAAT3, SOCS6, IMP4, RANGAP1, MCC, PHF5A, MED1, GPRC5A, SLC35H1, PHB2, MAGI3, PPP4R3A, ESF1, ABCB1, GEMIN5, TCOF1, ERFE, CHD1, TXN2, HAS1, PKMYT1, CGNL1, RFC1,
KMT5A, CCN2, AMOTL2, BCAR1, TEAD4, G3BP1, FOXF2, NCBP1, E2F4, SEPHS2, FAM111A, MINPP1, TTC7A, ACTG1, ISY1, WDR77, FAAP24, AIMP2, TMEM238, BEND3, GARS1, JCAD, CDT1, NSUN2, HSPH1,
ITGB7, EHBP1L1, FARP1, DMXL2, RFC2, CSK, RGS19, NSUN5, ITGA7, CEP170B, ZMYND19, RPF2, HCFC1, CARNMT1, HELQ, PFKL, MSH6, ADAM12, SART3, CCNE1, PRMT7, CLPP, TPM4, CTPS1, WDR12,
UBIAD1, MCM5, DCBLD2, TARS1, NIP7, NECTIN1, RAPGEF2, ARHGAP31, BMP2K, DUSP3, PPIF, CITED2, GNPTAB, PTBP1, GEN1, SPNS3, NDRG1, USP48, RBM27, CHRNB1, ACSL5, BMS1, NUP188, RFLNB, EIF5A,
GRWD1, SDCBP2, NOP9, SKAP1, SSRP1, IKZF2, CSE1L, KRI1, SLC38A1, RELA, SLC25A5, SLC7A5, DNAJB1, UCHL5, YTHDC2, PDS5A, EEF1D, NOL10, HELLS, ORC1, SLC25A25, TPBG, RAD23B, CUTA, SUPV3L1,
HASPIN, YLPM1, TBL3, PSMD5, PGBD5, TRAF7, EAF1, ATAD2, RRS1, NUDT5, DICER1, SRSF2, FDPS, SMPDL3B, GRK6, EPB41L4A, EPRS1, CUBN, RNF187, PLIN2, FHDC1, TTLL4, CDH2, KRR1, CINP,
NHS, GXYLT2, METAP1, PSMC4, HBEGF, SRPK1, RPP30, KHDRBS3, POLD2, TATDN2, FAF1, TPI1, USP14, PARP1, C15orf62, SYNCRIP, SLC7A1, NOP56, TJP2, TNS3, EIF3I, HTRA1, CDC34, GINS1, DENND4A,
CNOT1, COQ10B, KLF5, FLNC, GPD2, EXO1, RRP8, COL8A1, ELAC2, TINAGL1, GTF2H1, PNO1, CNBP, HAT1, CCT3, MAP4, PRIM1, CHERP, NMT2, TGFA, EHD1, SDF2L1, NUP133, L3MBTL2, ECSIT,
TMEFF2, TDP1, PDZD8, MSLN, APLN, ITSN2, LTBP1, ASNS, GPATCH4, CHCHD4, SMARCA4, STOML2, RRP1B, LPCAT2, DKC1, WASHC5, HAVCR2, URB1, GLRX5, HSP90AB1, RIOX1, NOLC1, GATAD2A, NFKB2, ALG10,
PSMD11, GFM1, SEMA6B, TENT5B, PAPOLA, RCC1L, ATP10A, STYK1, HEATR1, HUS1, KLC1, DHX15, EIF4A1, FLNB, AKAP12, DUSP9, SLC3A2, MAPKAPK5, MED8, DPH2, OGFOD1, KLF4, CDC42EP3, HK2, AFG2A,
MIDEAS, HSPA5, SUPT16H, EXOSC2, RHPN2, CPEB2, INTS15, PRPF3, PPM1E, PRPF4, CGN, RSL1D1, PRPF31, HMOX1, MCPH1, NFATC3, C11orf98, PRICKLE1, OLA1, NOL9, PDCD11, ADAM19, CEBPZ, ARK2C, MTA2,
CDC6, PIP5K1A, RRM2, RSL24D1, PSPH, SHMT1, KAT14, NCAPG2, NOB1, TRIM27, NME6, VAPA, HTRA2, SCAMP4, UQCC1, DRG2, PPID, CDC7, SEH1L, F2RL1, LY75, PRDX5, CDV3, CDCA7, ADAMTS8,
EDA, MRM3, LCOR, NAA40, MRPL47, DNA2, AKR1B1, BARD1, ZBTB35, GRK5, JPT2, CYSTM1, ELOVL4, MBNL3, PHB1, ZFP36L2, NUP43, PWP2, KBTBD8, MMGT1, XPOT, CCNYL1, FARSA, TIMM50, RBM19,
PSMC3, EZR, PIEZO1, ZNF335, NAA15, HSPA4, SF3B1, ZYX, TMCC3, BAZ1A, SLTM, WDR76, CPSF2, PLA2G4A, ALDOA, EIF4E, PPAN, SERPINE1, CTH, CRCT1, NES, BOP1, MAST2, ORC2, PKP4,
DDX20, AXL, ANXA3, CHKA, ACTR3, TMT1B, PLCL2, SLC11A2, YBX3, HBS1L, BLM, AK5, WDR75, SPIRE2, C18orf54, POLA2, ING5, TRMT6, FAM149A, BCL2L13, PLAC1, MORC2, SUOX, DHPS, NAA50,
MTRR, SLF2, ANKRD1, TFDP1, H3C1, PUSL1, UTP14A, SIAH2, CDC42BPA, CSNK2A2, AARS1, RACGAP1, RRP12, LSM12, RPL6, RAB30, FYB2, PRKAR2A, TRMT61A, PA2G4, ZNF280B, PTPRQ, AKT1, DDX39A, RANBP1,
CRYBG3, LHFPL1, OTUB1, FBLN2, DCTD, MCM2, MYO1C, DDAH1, TRIB3, AQR, FANCA, KLK10, IPO4, DLK2, SEMA3C, TRAF3, WDR4, IARS1, CEP55, SCFD2, CCDC9B, SDAD1, NIBAN2, LDLR, TMEM115,
HARS1, DIS3, GRSF1, DUSP8, STEAP1, AUNIP, PRPS1, DNAAF5, NOP14, PRPF8, PRPF19, LRRTM2, CYLD, CRYBG1, YARS1, DHRS9, FOSL2, CTDSPL, PARD6B, SYK, PES1, HEATR3, SF3B3, SF3B4, HAS2,
CACTIN, POLR2H, PWP1, APP, CEP76, SH3BP5, ZNF106, S100A11, TASOR2, ECT2, ACTN1, TFRC, CCBE1, SPNS2, PTGS2, ME2, UGCG, SLC19A1, MAFF, TMPO, STRAP, AGPAT1, P3H2, FABP5, SF3B2,
FKBP11, MCRIP2, LSM11, MMS22L, ANGPTL4, KPNB1, NPM1, DAAM1, ALG13, FHL3, BIRC5, KLF7, TSKU, PTER, WDR74, PTBP3, C3AR1, FEN1, SHB, MRPS7, EPB41L2, LRRC8D, ZNF697, GCLM, RAB11FIP1,
ITPRIPL2, SPATA2, FKBP4, WDR43, SYDE1, CHAC1, NAA25, ARFGEF1, MSN, PSMD1, INTS5, CTXND1, ENTPD6, STK4, E2F1, ITGB3, WWC2, STK39, DCLRE1B, XPO5, SLC1A5, WDHD1, C1QBP, PFN1, PRKX,
H1-1, PSMD3, TIMM8A, ZDHHC6, SHANK2, NUP107, ZNRF2, MAPK6, CAV1, KCNQ5, KDM8, FHL1, RHOB, CS, TNC, ZNRD2, STARD13, ARHGDIA, EPB41L3, MTHFD1, FILIP1L, FOSL1, MRPL18, YWHAH, CCNE2,
IMPDH2, METTL16, EMC6, TMEM40, TEX10, XPNPEP1, TARS2, CBX5, NAP1L1, ISG20, RANBP2, HILPDA, SIPA1L3, MPDZ, CCM2, LRRK1, GLUD1, ARHGEF5, C19orf33, CDK8, MACIR, TOMM40, NRAS, MYC, FADS3,
PUS7, CARS1, SRM, YRDC, TNK2, TPR, ZNF593, AQP5, FOXM1, GMPS, LONP1, TAF4B, SHMT2, BTG3, HPRT1, LRPPRC, EEF1G, CLUH, IL24, PGK1, KLHDC8A, SCAF11, POLA1, UBA2, RBM3,
TNPO3, AHNAK, TSFM, EIF5, LRATD2, SNRPA1, ELF4, NOC3L, ORC6, ZNF280C, CSTF2, PSEN1, POLD1, TCP1, EGLN1, CCDC86, NUP205, DDX1, TJAP1, DCUN1D5, NARS1, RND1, HMGXB3, HSPA4L, PKP2,
FAM91A1, GAPDH, PIM3, RAP1GDS1, LPIN3, NUP85, SYNE3, PPAT, MAP2K2, NAF1, CEP192, KCTD9, RASAL2, EPHA4, CDC42BPB, SNX5, SRFBP1, GALK1, NHERF1, NT5DC3, CHAF1A, MTDH, LTV1, MARS1, NOP58,
TPST2, MELK, PYCR2, WNT7A, LDHA, KTI12, RIN1, NGF, FASTKD4, MPRIP, PMPCA, GET4, EFTUD2, GAS2L1, LPCAT4, DDX27, DDX21, ZBED4, EFNB2, TSPAN9, UHRF1, CLOCK, ASRGL1, EPHA2, GJA1,
RNF11, YBX1, OXSR1, ADAMTS6, H2AC20, MTHFD2, ZBTB38, SMC2, NCAM1, C1orf21, ABCC1, FADS2, NDUFS8, ACKR3, LAT2, IER3, METTL1, UTP25, EXOSC10, SEMA3E, MAP1S, TUFM, LARP1B, STAMBPL1, SMG5,
MYBL2, TRIP13, MRPL15, CTU2, ARHGAP19, PRSS23, JDP2, PFAS, DTNB, PATL1, PLK2, EIF2B5, STC2, PPA1, TDG, XRCC6, HDLBP, PTGES3, NMD3, TCF19, TMEM248, SNX27

Study: GSE166315
Link: https://rummageo.com/term-search?q=GSE166315
